Organism: Homo sapiens
Source: Harmonizome dataset Tahoe Therapeutics Tahoe 100M Perturbation Atlas
Set type: drug perturbation
Association: gene-drug perturbation associations by differential expression of gene following drug perturbation
Measurement: gene expression by RNA-seq

Increased expression (100):
MYH9, SOD2, DCBLD2, FN1, COL6A3, SMAD3, IGFN1, THBS1, BICC1, EDIL3, AHNAK, FNDC3B, USP9X, DST, SPTBN1, MSN, EXT1, PHLDB2, TNS3, HSP90AB1, FAM20C, EEF1A1, TNIP1, TXNRD1, MX1,
VCAN, ATXN1, PCBP2, HUWE1, VMP1, RPS18, ITGB1, PLOD2, MICAL2, ANLN, NONO, ARF4, PLEC, MLPH, NHS, CEP250, FRMD4A, APLP2, TSC22D2, ZNF608, EIF4B, MKI67, OGA, AHR, ANO6,
PDE1C, DDX60L, TRIP12, UTRN, DYNC1H1, DDX3X, ZNF451, TGFB2, STAT1, UBA6, RUNX2, ARRDC3, EZR, DLG1, ANKS1B, KLF7, SHB, CKAP5, LNPEP, AFDN, GALNT2, OGT, HPS3, PHC3, DCBLD1,
RIGI, FLNA, YEATS2, KDM6A, CEP112, NAV2, GLS2, PRKAR1A, WDR27, VEGFA, PDGFC, LRRC7, BTAF1, DIAPH3, ARHGAP29, EPB41L2, YAP1, PTPRK, TOP2A, TEAD1, LCOR, PRICKLE2, RBM39, TPM3, CENPF

Decreased expression (100):
VIM, GAPDH, TPT1, HLA-B, FTL, IER3, TMSB10, MARCKS, AKAP12, MT2A, ADM, CD44, PTMA, RPS24, RPL35A, RPS6, STC1, HLA-A, BASP1, RPS8, NDRG1, IQCJ-SCHIP1, CDH13, EIF1, B2M,
RPL37A, ZMYND8, ZFP36L1, RPL23, BTG1, PLIN2, CTSD, RPLP2, NAP1L1, PNRC1, RPS21, ACTG1, RPS13, SFRP1, RPS3, FTH1, TMSB4X, RPL9, UBC, IGFBP3, RAB7A, RPL36A, RPL11, HSP90B1, RPL26,
GNAS, EGR1, RND3, RPS12, RPL12, ARL4C, RPLP1, HLA-E, RPS23, SPARC, SLC38A1, HMGA2, ENO1, RPL19, CTSB, AGAP1, RPL7A, RPS27A, RPLP0, LRRFIP1, S100A9, RPS4X, PGK1, COL1A1, UGCG,
RPL32, RPL34, RACK1, RPS25, IRF2BP2, HMGA1, INHBA, RPS19, PAPPA, IFITM3, IFI16, NRN1, RPS14, VDAC1, RPS10, TMEM132D, RPL38, KPNB1, RPL5, RPL37, ARFGAP3, TFPI, MT1X, HILPDA, MAGI2

Gene set: 8-Hydroxyquinoline_SNU-423
8-Hydroxyquinoline perturbation in SNU-423 cell line (Tahoe Therapeutics)
